# BE-72-EW73_10uM

Organism: Homo sapiens
Source: Harmonizome dataset NIBR DRUG-seq U2OS MoA Box Gene Expression Profiles
Set type: drug perturbation
Association: gene-drug perturbation associations by differential expression of gene following drug perturbation
Measurement: gene expression by RNA-seq

Dose=10uM, Roscovitine, CDK inhibitors targeting CDK2, CDK5R1, CCNA1, CCNB2, CCNE2, CCNB3 (Novartis, 160355)

Increased expression (24):
- NT5DC2 (5'-nucleotidase domain containing 2)
- RNASEK (ribonuclease K)
- KRTAP2-3 (keratin associated protein 2-3)
- WDR54 (WD repeat domain 54)
- SDF2L1 (stromal cell derived factor 2 like 1)
- DNPEP (aspartyl aminopeptidase)
- MRPL37 (mitochondrial ribosomal protein L37)
- PMEPA1 (prostate transmembrane protein, androgen induced 1)
- SNU13 (small nuclear ribonucleoprotein 13)
- DDTL (D-dopachrome tautomerase like)
- RBFA (ribosome binding factor A)
- CDKN3 (cyclin dependent kinase inhibitor 3)
- NDUFV1 (NADH:ubiquinone oxidoreductase core subunit V1)
- VMA21 (vacuolar ATPase assembly factor VMA21)
- NDUFS3 (NADH:ubiquinone oxidoreductase core subunit S3)
- LAMTOR2 (late endosomal/lysosomal adaptor, MAPK and MTOR activator 2)
- PSMG4 (proteasome assembly chaperone 4)
- MPLKIP (M-phase specific PLK1 interacting protein)
- NADK (NAD kinase)
- GNAS (GNAS complex locus)
- SSR3 (signal sequence receptor subunit 3)
- ITGB1BP1 (integrin subunit beta 1 binding protein 1)
- GID8 (GID complex subunit 8 homolog)
- ABHD14B (abhydrolase domain containing 14B)

Decreased expression (60):
DHRS2 RPS28 RPS19 RPL13A RPS27 RPS18 PPP1CA HSD17B4 PMF1-BGLAP RPL22L1 C8orf82 RAB43 TK1 MARCKSL1 SMARCB1 SERPINH1 DMAC2 MCM7 ACTG1 RABAC1 BMP4 GPX1 RPLP1 DDIT4 PTBP1
SPAG7 RPL18 C11orf68 RPL15 PRPF8 ECSIT TMED1 RNF5 NR1D1 DDAH2 MDK SSC4D WNT6 RPL32 DNAJC9 RPL38 RING1 CCDC167 C1orf198 SARS2 GFPT2 UBE2C PSMD8 HYAL2 UQCC2
CXCL14 TKT OTUD5 LRPAP1 RPS3 NME4 CDKN1C MXD3 POLR2A MOGS

Link: https://pubchem.ncbi.nlm.nih.gov/compound/160355
